Gene list: Ciclopirox_HepG2/C3A
Species: Homo sapiens
Database: Harmonizome dataset Tahoe Therapeutics Tahoe 100M Perturbation Atlas
Description: Ciclopirox perturbation in HepG2/C3A cell line (Tahoe Therapeutics)
Set type: drug perturbation
Association: gene-drug perturbation associations by differential expression of gene following drug perturbation
Measurement: gene expression by RNA-seq

Increased expression (100):
IGF2, PLCB1, TPT1, RPL11, ERRFI1, SLC38A2, MT2A, RPL23, ITGAV, BCL2L1, DCBLD2, NRIP1, RPS24, RPS12, NKD1, ITGB1, RPS21, MRTFA, DSPP, RPS6, HMGA1, NFAT5, RPL5, FAM107B, PAWR,
NAP1L1, ATXN1, ZFAND3, MACF1, RPL31, PABPC1, FOXP1, ITCH, SPTBN1, ARHGAP9, CRIM1, RPS27A, RPL9, EPS8, RALGAPA2, RPL37A, PDLIM5, FRMD5, ITGA2, RPS3, ABTB2, GAPDH, FN1, SPATS2L, GPC3,
BCAR3, KIF21A, LCOR, MAP4K4, SMAD3, SH3RF1, SESTD1, RPS14, USP34, RPL17-C18orf32, INTS6, RPS8, RPLP2, COX4I1, RPL26, SAMD4A, WWTR1, AFDN, PTPRN2, UBASH3B, LIMS1, PTPRM, RPL36A, RPS15, ARHGAP26,
GAREM1, FOXO1, TM4SF1, JAG1, SPRED2, RASA2, APOE, KIF1B, MYH9, MYO5B, TLE4, RPL30, MYO6, RPS10, NACA, RPS23, HNRNPA2B1, RPL37, CTNND1, CTNNA1, RPL12, AGAP1, EEF1A1, S100A9, RACK1

Decreased expression (100):
SERPINE1, SERPINA1, PEG3, DDIT4, ELL2, SCD, PLOD2, EHBP1, GK, CP, ZMYND8, TPM4, ATP10A, BHLHE40, HSP90B1, AKAP12, PLIN2, JUN, DTNA, ID2, P4HA1, RNF24, LMCD1, ERO1A, RNF213,
LOC112694756, KIAA1217, FOS, ATF3, RIGI, WDR45B, ESYT2, CANX, OSMR, GPC6, MX2, KRT23, SYNE1, PKM, NAMPT, ENO1, JMJD1C, DENND5B, TNFAIP3, BNIP3, TCIM, HELZ, FAM13A, EGR1, IRF2BP2,
DNAH17, AHNAK, EIF2AK1, PDIA3, TNFRSF10B, LMAN1, CCL20, MAML2, AFF4, TEAD1, LAMA4, MSI2, RSRC2, ICAM1, TBCK, MAP4, EGLN1, UBXN4, SLC7A2, FTH1, ITPR2, PDIA6, KPNB1, FOSB, FBF1,
KIZ, SREBF2, SAMHD1, TNFRSF10D, DARS1, GNAS, FNDC3B, SYBU, RREB1, FAM117B, ACSL4, RFX3, ROBO1, DAAM1, IFIH1, CYP51A1, ENKUR, ZNF644, PTP4A1, PER2, NFATC2, RUNX1, NEDD9, KCMF1, SARAF
